Set: Down-regulated Insoluble Proteins In Striatum Of 8 Wk R6/2 Mice PXD004973
Species: Homo sapiens
Database: Enrichr library HDSigDB Human 2021
Set type: gene signatures collected for Huntington's disease research
Resource: https://www.hdinhd.org/

Genes (9):
PAQR9 DOK6 DOK5 RASGRP2 PAK6 DNAJC8 BUB1B-PAK6 SSTR2 PDE8A
